CPC008 PC3 6H-cvf-csc-7 brd-a32595718-10.0
Homo sapiens, Enrichr library LINCS L1000 Chem Pert

Set type: genes differentially expressed after treatment with a drug or compound
Resource: https://clue.io/

Up-regulated or higher (65):
- CARMIL1 (capping protein regulator and myosin 1 linker 1)
- GTF2H2B (general transcription factor IIH subunit 2B (pseudogene))
- AGO2 (argonaute RISC catalytic component 2)
- IL6ST (interleukin 6 cytokine family signal transducer)
- LAMB4 (laminin subunit beta 4)
- LOC100508797
- DSG2 (desmoglein 2)
- HSD17B11 (hydroxysteroid 17-beta dehydrogenase 11)
- OPRM1 (opioid receptor mu 1)
- UBE2C (ubiquitin conjugating enzyme E2 C)
- LONP2 (lon peptidase 2, peroxisomal)
- MTMR8 (myotubularin related protein 8)
- MAIP1 (matrix AAA peptidase interacting protein 1)
- SLC26A1 (solute carrier family 26 member 1)
- CRBN (cereblon)
- NAXD (NAD(P)HX dehydratase)
- JUN (Jun proto-oncogene, AP-1 transcription factor subunit)
- RREB1 (ras responsive element binding protein 1)
- SNCA (synuclein alpha)
- CDC27 (cell division cycle 27)
- DYNC2LI1 (dynein cytoplasmic 2 light intermediate chain 1)
- AQP1 (aquaporin 1 (Colton blood group))
- ARHGEF3 (Rho guanine nucleotide exchange factor 3)
- GRID2 (glutamate ionotropic receptor delta type subunit 2)
- ATP1A1 (ATPase Na+/K+ transporting subunit alpha 1)
- RBM15B (RNA binding motif protein 15B)
- HEMK1 (HemK methyltransferase 1, mitochondrial release factors N(5)-glutamine)
- CCL25 (C-C motif chemokine ligand 25)
- CDK18 (cyclin dependent kinase 18)
- TRIM13 (tripartite motif containing 13)
- COPZ2 (coat protein complex I subunit zeta 2)
- EPOR (erythropoietin receptor)
- DLEC1 (DLEC1 cilia and flagella associated protein)
- PHKB (phosphorylase kinase regulatory subunit beta)
- TMCO1 (transmembrane and coiled-coil domains 1)
- ASRGL1 (asparaginase and isoaspartyl peptidase 1)
- ATXN10 (ataxin 10)
- ASB4 (ankyrin repeat and SOCS box containing 4)
- AP2S1 (adaptor related protein complex 2 subunit sigma 1)
- OPLAH (5-oxoprolinase, ATP-hydrolysing)
- XPNPEP1 (X-prolyl aminopeptidase 1)
- NOTCH1 (notch receptor 1)
- COL1A1 (collagen type I alpha 1 chain)
- UBQLN2 (ubiquilin 2)
- CBLL1 (Cbl proto-oncogene like 1)
- FAM149B1 (family with sequence similarity 149 member B1)
- AMDHD2 (amidohydrolase domain containing 2)
- WASHC3 (WASH complex subunit 3)
- TMT1A (thiol methyltransferase 1A)
- MNAT1 (MNAT1 component of CDK activating kinase)
- SMNDC1 (survival motor neuron domain containing 1)
- COL8A2 (collagen type VIII alpha 2 chain)
- ERLIN1 (ER lipid raft associated 1)
- ADH5 (alcohol dehydrogenase 5 (class III), chi polypeptide)
- FBXL12 (F-box and leucine rich repeat protein 12)
- APOE (apolipoprotein E)
- CLEC4A (C-type lectin domain family 4 member A)
- ITCH (itchy E3 ubiquitin protein ligase)
- CDHR1 (cadherin related family member 1)
- IL27RA (interleukin 27 receptor subunit alpha)
- CERS4 (ceramide synthase 4)
- BTBD2 (BTB domain containing 2)
- C2CD2 (C2 calcium dependent domain containing 2)
- NOS3 (nitric oxide synthase 3)
- CDH3 (cadherin 3)

Down-regulated or lower (13):
- BEX4 (brain expressed X-linked 4)
- PDE4DIP (phosphodiesterase 4D interacting protein)
- CTTN (cortactin)
- BBIP1 (BBSome interacting protein 1)
- PMS2P3 (PMS1 homolog 2, mismatch repair system component pseudogene 3)
- DYRK1B (dual specificity tyrosine phosphorylation regulated kinase 1B)
- ADK (adenosine kinase)
- GOLGA1 (golgin A1)
- HLA-DMA (major histocompatibility complex, class II, DM alpha)
- ARHGAP15 (Rho GTPase activating protein 15)
- ADRB3 (adrenoceptor beta 3)
- FKBP1A (FKBP prolyl isomerase 1A)
- B4GALT7 (beta-1,4-galactosyltransferase 7)
